Gene list: CD81
Species: Homo sapiens
Database: Harmonizome dataset CM4AI KOLF21J CRISPRi Gene Perturbation Atlas
Description: CD81 molecule. The protein encoded by this gene is a member of the transmembrane 4 superfamily, also known as the tetraspanin family. Most of these members are cell-surface proteins that are characterized by the presence of four hydrophobic domains. The proteins mediate signal transduction events that play a role in the regulation of cell development, activation, growth and motility. This encoded protein is a cell surface glycoprotein that is known to complex with integrins. This protein appears to promote muscle cell fusion and support myotube maintenance. Also it may be involved in signal transduction. This gene is localized in the tumor-suppressor gene region and thus it is a candidate gene for malignancies. Two transcript variants encoding different isoforms have been found for this gene. [provided by RefSeq, Jul 2014] (NCBI Entrez Gene Database, 975)
Set type: gene perturbation
Association: gene-gene perturbation associations by differential expression of gene A following perturbation of gene B
Measurement: gene expression by RNA-seq

Increased expression (238):
TPPP, ANXA1, TNFRSF6B, ZC3H12D, PTGDR2, PTGER3, TTLL2, DAO, ZSCAN4, CLCNKB, OVOL3, ADAMTSL2, MKRN3, FLI1, PAGE4, AGAP2, MAMDC4, CARMIL3, H2BK1, GPR150, NLRP7, GLYATL1B, INHBC, C8orf90, NLRP14,
PERM1, AZGP1, OR2B6, PGBDF, FAM90A26, HMGCLL1, PKP1, CD2, LRRD1, OR5K1, GDF10, PCDHB6, PRODH2, PAX8, OLFM4, CHRNB2, NRGN, OIT3, ABCA4, TMEM132C, KIAA1755, RNASE9, PCDHGA12, OR2B11, ZAP70,
MRC1, TRPV5, RAPSN, TPSD1, MYO16, NLRP10, MS4A15, EDDM3A, CPB1, TPH1, SMIM39, PHF24, SELP, GNGT2, ERVW-1, PTH1R, GPX6, TRPC7, ZNF705B, LTF, ANGPTL8, CCN3, EXOC1L, PRRT1B, MDFIC2,
SMIM45, GNG5B, CCDC197, MEIOSIN, GSTT4, H2BC3, ASZ1, BEST3, CHRD, PANX3, CFAP99, PTPRH, GGT6, EEF2, ACTRT1, SLC22A16, TAS2R5, CATSPERH, ANXA13, LRRC70, PGA5, CELA2A, C1QTNF9, C1QTNF8, KLRF1,
SLC45A2, BHLHA9, TLR9, TMEM212, CYBB, AQP9, CPSF4L, KLHL41, IL21R, SLC7A9, CAMK2A, WFDC6, CPA2, C11orf91, WFDC9, TIGIT, APOD, ITGBL1, FNDC9, FNDC8, LRRC46, HAMP, KCNA6, HUS1B, GABRR2,
CCDC182, NOBOX, AKR7A3, RGS8, MYLK2, SERPINB5, KCNA5, SMPD1, GOLGA8R, DMRT1, HTR1B, SERPINA5, ISLR, ISL1, SAMD7, PRR35, BSPH1, AMN, NT5DC4, CHST5, EPX, TCN1, MMEL1, TMPRSS15, PLA2G1B,
IL17F, FOXG1, TRPM8, LAMP5, CLCA4, VTCN1, TEX36, POPDC2, CSH2, NEUROD4, NLRP6, FRMPD1, PADI1, NUTM2D, GREM1, TTN, MEIS2, ZNF682, ETV7, CCDC57, TRAPPC2B, RFLNB, H4C4, BRD4, ZNF214,
UBE2V2, HINT3, CIP2A, KCTD12, NBPF9, ZNRF3, ALDH18A1, SLC25A51, COL1A1, TRMT2A, DNAJC12, GPT2, UTP11, ARHGAP24, POT1, ZMYM3, PPP1R3G, CBY3, SIRPA, EPOP, SYCP3, HABP4, IL34, PLAT, CCNA2,
ZNF511, MXRA7, EIF5, KCNE3, PUF60, ZC3H7B, CNOT7, PEA15, ZNF493, ERI3, STK31, MISP3, CC2D2B, MSC, PROZ, VSTM2A, TNS2, FAM117B, POLR2A, PPP1R14B, MCTP2, DLEU7, SFXN1, PRMT2, SMAD3,
MLLT10, COPS7A, FAR2, SLC38A10, NRBF2, SLF2, ESYT3, USP49, SNTB2, RFPL2, KLRB1, PGCKA1, MSR1

Decreased expression (114):
CALR3, SRRM5, PLA2G4A, RASA4B, UBXN10, ANGPT1, ISM2, DIO1, LHX6, CLNK, CD81, GABRA1, ROM1, TBC1D26, ARHGAP15, BMX, ACOX2, C9orf43, PLK5, F7, COX7A1, AMBP, LINC02798, UCN, COLEC10,
PRICKLE4, NANOS3, TRIM17, C1orf116, S1PR1, TMEM100, GFI1B, MORN5, VMO1, TMEM255A, FBXL22, ADCY4, ART1, SCNN1D, RSAD2, RAB3IL1, SRCAP, DDX1, ZBTB18, SLCO4C1, DDB2, MTX2, ELMOD3, NEDD8, ZNF860,
HMGN5, SSH2, CNNM2, CACNG4, PIERCE2, POP7, ABHD12, WNK1, DNM2, ARIH1, SOS1, RABL2A, ADAP1, TAFA1, RAMP3, MAX, TSLIG3B, CALHM2, ZNF180, SLC4A4, DDX19A, CDH6, TAF1C, ALKBH8, DCAF1,
GTF2H5, EDA2R, SSBP2, CEP350, ALMS1, PIN1, ZCCHC2, HLA-DQB1, FBLN7, ALDH1L1, GSG1, KCNIP4, CCDC30, MICU2, SIRT6, FRMPD2, ABCG1, PTPN21, TRAM2, UBL7, VHL, ZNF785, RBM18, HECTD3, CFAP73,
DCAF10, BRD7, MYCL, TMEM243, CTBS, GATD1, C2orf72, CDHR2, RNF130, CNGA1, AIF1L, MYO1H, VPS45, SZT2
